# Glasdegib_SNU-423

Organism: Homo sapiens
Source: Harmonizome dataset Tahoe Therapeutics Tahoe 100M Perturbation Atlas
Set type: drug perturbation
Association: gene-drug perturbation associations by differential expression of gene following drug perturbation
Measurement: gene expression by RNA-seq

Glasdegib perturbation in SNU-423 cell line (Tahoe Therapeutics)

Increased expression (100):
NAV2, CENPF, HSP90AB1, TOP2A, SOD2, MYH9, OGA, ATP13A3, ZNF292, ANLN, GOLGA4, IGFN1, PDE10A, HELZ, LCORL, USP9X, NPM1, MXI1, SPTBN1, SPAG9, CCNL1, MSN, UBA6, CADM1, CKAP5,
MATR3, RNF145, NGLY1, HNRNPA1, SUCO, GBE1, AFDN, EPS8, HSP90B1, MYOF, MKI67, BCLAF1, CNNM2, RB1CC1, FHIP1A, ZFC3H1, ELL2, TPX2, ESYT2, KIF4A, NAMPT, KDM6A, BTAF1, TFG, PICALM,
DIAPH3, GLS2, FAM13A, USP37, WDR43, NUP58, YWHAG, PDK3, CYLD, ECT2, PIK3C2A, HUWE1, PCBP2, PPP1CB, OGT, HNRNPU, LUC7L3, PUM2, PTPRJ, PRELID2, RAB8B, ABI1, RLF, CRIM1, CAMTA1,
NCKAP1, DENND5A, ZNF451, PEX3, GAS2L3, SMC4, TTK, EEF1A1, EGLN1, KIF11, HNRNPA2B1, NUP153, TOP2B, AMPD3, EIF4B, DYRK1A, ETNK1, MYL6, MAP4K5, TSC22D2, TRPM7, RBM33, RPL3, GARS1, CLIP4

Decreased expression (100):
VIM GAPDH HLA-B TMSB10 MARCKS FTL CD44 GLIS3 TPT1 IER3 MT2A VCL AKAP12 IGFBP3 EXT1 AGAP1 NDRG1 RPL35A EGR1 HMGA2 LDHA HLA-A RPS24 ZMYND8 CTSD
BICC1 IQCJ-SCHIP1 LOC112694756 RPLP1 COL6A3 RPS23 ACTG1 FTH1 RPLP2 ABCA1 SFTPA2 PGK1 ZSWIM6 B2M IFITM3 RPL19 RPS8 EIF1 RPL36A COL1A1 ENO1 NAV1 RPS19 TGFBI PNRC1
MAGI2 SLC38A2 RPL23 IMMP2L CDH13 HLA-E RPS4X GPC6 RPS12 SLC38A1 IFIT3 PHLDA1 RPL37A NHS ITGA3 RPS21 RPS13 RPS6 RPS3 TANC2 RAI14 RPL12 GNAS RPL36 ADM
EGFR PTPN12 VCAN S100A9 DIAPH2 RPL32 PAPPA HDAC9 ZBTB38 BASP1 VDAC1 C3 SCD IFI6 RPLP0 RPL31 AHNAK ANXA2 SERPINE1 CTSB TPM4 IFI16 ENO2 ZBTB20 EPAS1
